Organism: Homo sapiens
Source: Enrichr library LINCS L1000 Chem Pert
Set type: genes differentially expressed after treatment with a drug or compound
Resource: https://clue.io/

Up-regulated or higher (100):
CDK2, PTPRF, XPNPEP1, PTK2B, DGCR8, STK10, MSH6, ALDH1A3, CACNA1D, CA12, FGFR2, TRIM13, FN1, TRIM2, ABL1, CLCN7, CPNE1, DYRK2, CYP39A1, FRS2, PLS1, CDK4, CHRDL1, CRBN, BATF,
IFNGR1, CDS2, IGHA1, CD58, GMNN, IL1R2, CLTA, APOOL, CREB1, TAPBPL, ARIH1, DNAJC9, HDGFL3, EPRS1, PLPBP, CBFA2T2, CASP6, ANXA2P1, DSG2, NOTCH1, AJAP1, TMEM258, EP400, SF3B4, IREB2,
ZWINT, ANXA2P2, ABCF2, ZNHIT3, C2orf68, CHRND, CEP72, CRB1, NAXD, FZD9, CLPX, CRK, HTR3A, CLASP2, CSF3R, EDA, IRF1, KANSL1L, GPR12, HSPA1L, ATXN2L, GGA2, ATXN7L1, TMEM50A, CBLL1,
CFAP45, CACYBP, APOE, CCNC, MAPRE3, ELP4, DLGAP4, ACOX1, IGSF3, ARHGAP28, GNB5, TCTA, HUS1, ATG13, CHMP2B, COL1A1, CIZ1, DLGAP1, RPL39L, CDC45, PMAIP1, CCKAR, B3GALT1, CRISP3, GABPB1

Down-regulated or lower (55):
VPS26C, STAMBP, RREB1, ARID5B, SPDL1, TSKU, ZNF768, CTBS, BMAL1, EIF4E2, RPA1, ANKRA2, AASS, SYT11, CDKN3, ANXA11, CLSTN1, SLC5A6, AP3D1, ADRB1, BRD4, XBP1, DRAM1, FOS, CALHM2,
FLJ42627, EIF3M, CAPRIN1, ATP2A3, KCTD5, C2CD3, SPAG1, RNH1, VCAN, CETN2, CAP1, NPHP4, GTSE1, COLGALT2, CBLB, CALM1, ADRB3, RNPS1, TMEM109, PPP1R14B, KAZN, ADCK2, CCDC25, HMGCS1, YJU2,
PSMC4, LGALS8, CUL9, APOOL, RETREG2

Set: CPC003 HA1E 24H-ay 9944-10.0
